Organism: Homo sapiens
Source: Enrichr library RummaGEO DrugPerturbations 2025
Set type: genes differentially expressed after treatment with a drug or compound
Resource: https://rummageo.com/

Up-regulated or higher (509):
A4GALT, AADACL4, ABCD4, ACOT1, ACVR2B, ACVRL1, ACY1, ADAM17, ADAMTS10, ADAMTS13, ADAMTSL5, ADCY8, AFAP1, AGPAT2, AKR1A1, AMT, AMY1C, ANGEL1, AP4S1, APEX1, APLNR, APMAP, AREL1, ARHGAP23, ARL10,
ASAP1, ASAP3, ATF7IP2, ATP10B, ATP1A3, ATP9A, ATP9B, AXIN1, BBS12, BBS5, BCL11A, BCL2L11, BECN1, BIRC7, BMERB1, BMF, BOK, BPIFB4, BZW2, C14orf119, C1orf115, C1orf198, C22orf39, C2CD4B, C8orf82,
CABLES1, CAMKK2, CAPN5, CARD8, CAV3, CCDC170, CCDC87, CD81, CDC42EP5, CDC50B, CEACAM6, CEACAM7, CFAP92, CFDP1, CHURC1, CIPC, CLNS1A, CMTM4, CMTM8, CNGA1, CNKSR3, COA3, COL9A3, CPE, CPM,
CPSF1, CPVL, CRIP3, CRTAC1, CRYL1, CRYZ, CTF1, CTSC, CTSF, CUL4A, CUL5, CYB5A, CYP26A1, CYP2B6, CYRIB, DAB2IP, DBNDD1, DBNDD2, DEPTOR, DGAT1, DGCR2, DGCR6L, DIP2C, DNAJC4, DNALI1,
DOC2B, DOK4, DPY19L1, DPYD, DRC11, DTD2, EAPP, ECH1, EDEM2, EEF1D, EFEMP2, EFR3A, EGFL7, EI24, EMX1, ENDOD1, EPHB3, EPPK1, EREG, ERGIC3, ERV3-1, ESR1, EVL, EXD2, EXOC6,
F8A2, F8A3, FA2H, FAM8A1, FBXL16, FBXL3, FBXO33, FBXO34, FCGBP, FCGR2A, FCGR2C, FCGRT, FGF11, FKBP10, FLVCR2, FMNL2, FOXA1, FOXO1, FRAS1, FRMD8, FSCN1, FUZ, GAA, GAB2, GALNT1,
GALNT2, GARIN5A, GATA2, GDNF, GFPT2, GHDC, GJD3, GLI4, GLUL, GMPR2, GNB4, GNG7, GOLM1, GOLPH3, GPATCH2L, GPR108, GPR20, GPRC6A, GPSM1, GRAMD4, GRINA, GRN, GSDMC, GSDMD, GSTA4,
H2AC11, H2AC25, H2AC6, HABP2, HADH, HDAC5, HDHD2, HEXA, HINFP, HIP1R, HLA-DRB3, HNF1B, HOXA2, HOXD4, HS1BP3, HS6ST2, HSD11B2, IFNGR2, IFT38, IGF1R, ITM2B, JDP2, JRK, KCNK9, KCTD21,
KIF12, KLC4, KLHDC2, KLHL23, KLHL24, KLHL7, KNDC1, KRABD1, KRABD2, KTN1, LHPP, LOXL4, LPCAT1, LRG1, LRP10, LRRC10B, LRRC61, LYNX1-SLURP2, LZTS3, MAF1, MAN1A1, MANEAL, MAP2K4, MAPK12, MARCHF6,
MAX, MEGF8, MEGF9, MEIS2, METRN, MEX3C, MICAL3, MIMS2, MMEL1, MMP10, MPG, MRPL45, MS4A8, MTARC2, MVB12B, MXD4, MYC, MYLIP, MYRF, NCF4, NDRG2, NEK9, NF1, NFATC1, NICN1,
NIPSNAP2, NKX6-1, NOB1, NOD1, NPEPL1, NPW, NR1H2, NRP2, NUDT14, NUDT16L1, NYAP2, OBSL1, OGT, OPLAH, ORMDL3, OSBP2, OXA1L, PARM1, PATZ1, PCBD1, PCDHA12, PCK2, PCMTD1, PCMTD2, PCNX1,
PCSK4, PCSK6, PDGFD, PDK4, PELI1, PEX12, PGAP3, PGM2L1, PHF20L1, PIERCE1, PLAAT3, PLAAT4, PLEKHG7, PLPP3, PLTP, PNPLA4, POC1B-GALNT4, POLDIP3, POU2AF3, PPIL6, PPM1L, PPP1CA, PPP1R1B, PPP2R1A, PRCP,
PREX1, PRP4K, PRSS23, PRXL2A, PSEN1, PSME1, PTGIS, PTGR2, PTK2, PTPRS, PXMP4, PYCR1, RAB11FIP4, RAB26, RAB31, RASA3, RBM4, RBM43, RDH10, REEP6, RENBP, RETREG3, RFNG, RGPD4, RHOU,
RINL, RNASE1, RNF13, RNF135, RNF141, RPL19, RPL29, RTL6, RTN3, RTRAF, RYK, SACK1H, SARDH, SDF2, SEC14L5, SEC62, SELENON, SEMA6C, SENP8, SERINC3, SERPINB9, SEZ6L2, SGK3, SHARPIN, SIAE,
SIAH1, SIRAL2, SLC12A7, SLC22A23, SLC25A16, SLC25A29, SLC25A6, SLC37A3, SLC38A5, SLC39A10, SLC45A4, SLC46A3, SLC49A4, SLC66A3, SLC9B2, SLCO2A1, SLURP2, SLX1A, SMARCE1, SMOX, SNED1, SNN, SOX2, SOX4, SP8,
SPTB, SPTBN2, SRSF8, SSBP3, ST14, ST6GALNAC4, STAP2, STARD10, STAT5B, STK32C, STK4, SUSD6, SYK, SYNGAP1, SYNJ2BP, SYT7, TCF12, TGIF2, THNSL2, THUMPD1, TINF2, TLCD5, TLX1, TM9SF1, TMC4,
TMED10, TMED2, TMEM101, TMEM139, TMEM161A, TMEM165, TMEM176A, TMEM216, TMEM230, TMEM260, TMEM38A, TMEM59, TMEM8B, TMX1, TNFRSF21, TNFSF9, TOB2, TOGARAM1, TP53I11, TP53INP1, TPPP, TRAF5, TRAPPC9, TRIB1, TRIM13,
TRIM31, TSNARE1, TSPAN13, TSPAN6, TSTD1, TTC12, TTC33, TTC7B, TTLL1, UAP1L1, UBXN4, UNC119, UNC5B, USP27X, USP42, UTS2, VASH1, VAT1, VAX2, VPS26B, VPS28, VPS51, VTI1B, WDR6, WDR70,
WHAMM, WHRN, XRRA1, YPEL2, YPEL5, ZBTB1, ZBTB25, ZBTB26, ZBTB44, ZBTB46, ZC3H7B, ZDHHC4, ZFP3, ZFP41, ZFTRAF1, ZIK1, ZKSCAN1, ZKSCAN2, ZMYM2, ZNF160, ZNF181, ZNF233, ZNF250, ZNF256, ZNF28,
ZNF320, ZNF322, ZNF34, ZNF354C, ZNF414, ZNF436, ZNF440, ZNF502, ZNF506, ZNF517, ZNF528, ZNF543, ZNF548, ZNF552, ZNF568, ZNF570, ZNF572, ZNF581, ZNF610, ZNF616, ZNF623, ZNF655, ZNF696, ZNF701, ZNF707,
ZNF74, ZNF766, ZNF790, ZNF808, ZNF829, ZNF83, ZNF879, ZSCAN18, ZSCAN2

Down-regulated or lower (473):
LRRFIP1, C12orf75, PPFIBP1, MYEF2, MBD1, ADAMTS9, ENO1, PPWD1, ATXN7L1, KCNQ5, PLAA, CTRB2, ROBO1, CSRNP2, MMP16, ATP6AP1, SLITRK2, POLR3A, H4C15, NDN, KATNAL1, LEF1, VPS29, C8orf48, HERC5,
TNFAIP8L2-SCNM1, DNAJC1, NME7, SLC25A43, NKAP, SLC4A1AP, PSMB2, MB21D2, PPP2R2A, BMS1, HEPH, ARHGAP22, NBPF10, ABLIM3, TBX3, GJD3, LNPK, COL9A1, NCAPD2, GORAB, CAAP1, PBX3, ARHGEF10, LDOC1, FOXQ1,
SPRYD3, EXOSC9, KCTD8, TGFBR3, F13A1, CCND3, STAMBPL1, TMTC1, UBE2D2, ARF3, BICD1, PRKAR2A, CDYL2, RNF115, SLAIN2, MRPL9, SRGAP2C, TAGLN2, MRPL39, RAD23B, NSD2, CAPRIN2, DDX59, GARS1, ONECUT2,
RUSC1, NAP1L1, PHB2, HMGN5, DDX11, NAV3, FAM110C, ELF4, SH3RF2, HOOK2, H1-4, SERTM2, CAMSAP2, DLGAP3, DLC1, HDGF, ISOC1, ITPR2, SMAP2, CORO1C, GXYLT1, DOK2, BRD1, WDR17, NECAP1,
ESYT1, SARS1, NBPF26, FIGN, TMEM74, PLD5, PDGFC, RALYL, HOXB3, PABPC4L, TPI1, KLC1, ADRA1B, TRIM35, MECOM, GBE1, RABIF, AFG2A, UBE2Q1, ZBTB38, SFXN1, CD44, TWIST1, SART3, STOX2,
GCLM, HS3ST1, DVL1, BUB1B-PAK6, R3HCC1, GTPBP4, ANXA3, MED21, WSB2, DUSP12, FBN2, THBS1, AIFM2, MSANTD3, ABL2, GALNT15, BEX4, COPS3, ZNF215, GDI1, LAMB3, HARS1, MTMR9, RAP1GAP2, PLAUR,
RASSF8, TLE4, FBXL13, UIMC1, ILDR2, FBXL7, FOSL1, ZSCAN23, WDR1, ENO2, CEP152, WBP11, PLAAT1, PIP5K1A, SYNE3, DEFB103A, SMIM10L1, HAX1, PCDHB16, TMEM106C, VPS37A, INTS6L, YWHAE, CAVIN3, CFAP20DC,
HENMT1, RAB35, PTGER3, SERBP1, ASAP2, HACD1, DARS2, OR10AD1, UPF3B, ATP10D, ERGIC2, F3, CSF1R, PUM3, PRPF38A, HSPA9, SNURF, DMRT2, DNTTIP2, DUSP5, CDK6, F2R, BDP1, NUDT15, FERRY3,
SLC35F3, RSAD2, ADIPOR2, ARHGAP28, PSMD4, KCTD9, BMAL2, STC2, POLR3B, ABR, FAM111A, NTAN1, PLOD2, ZDHHC2, TPM3, PIP4K2C, RAP1B, WNT7A, TEK, HSFX1, SSH1, ARPC1A, CNPY2, PHTF1, KLHL42,
CHAC1, TLK1, PCNX2, MLF2, DDX46, COL7A1, FNTA, HYI, ITGA5, ARHGAP4, RAB9B, GMPPB, RIMKLB, VCP, MRPL37, DDX41, PGAM4, FBXW11, SLC39A5, SHMT2, MXRA5, MT2A, MAP7D3, KAT2B, SLC25A13,
NBPF20, PRPF3, TMTC3, CHMP7, RNF212, CLTB, TAC4, TNN, PFKM, SEMA3C, FBXW10B, DOK6, TNFAIP3, USP5, DPP10, CCT8, ENC1, CNOT7, POMK, ERG, LSM1, AKT3, LRATD1, SKA2, FGF12,
TACC1, DUSP4, PUS7L, GPAT3, VEGFC, DKK1, TMCO1, BMP4, EMC1, TDO2, ULK4, YAF2, UBE2QL1, IL31RA, ANKRD52, LRRC59, MCPH1, INTS13, SH3BGRL, CLIC2, GAS1, ATG16L1, PHF24, UBE2E3, ZFP91,
NSFL1C, MSTO1, STK26, EVC, CC2D2A, SGCB, AARS1, TEX48, AP4B1, NFE2L3, NAP1L3, SMC4, NQO1, COPS7A, GNL2, HS3ST3A1, PSIP1, SERPINB8, NAP1L2, SRFBP1, FYN, ARHGAP25, DDX23, GSPT2, SYNGAP1,
SACS, FXYD5, CDH4, MASTL, CD200R1, COQ10A, ING3, HS6ST3, EPB41L3, XPO7, RNF4, AXL, STIM2, NOL9, ELOVL4, PTPRD, RIMS2, JAZF1, PRELID1, SFMBT2, ADGRV1, THOC3, LRP12, MNS1, NOTCH2NLR,
TUSC3, PSMD12, TENM3, EIF3A, GJB3, PRKCQ, HDGFL3, ZC4H2, YARS1, CDKN2C, NSUN2, MAPRE3, RTTN, JMJD6, PAX6, PSMB4, SMN1, POLR3C, TWF1, TGM4, TMEM47, ZNF268, UBQLN1, CEP135, ALYREF,
UBE2A, HTATSF1, TGFA, NCAPH2, USP37, ZC3H11A, RAP2C, WDR7, XKR3, NPM1, SH3KBP1, IFI44, SLAMF7, CEP97, SH3GL3, ANXA5, MMP1, EPHA2, BNIP1, TRMT2B, CIART, RASSF3, UCHL5, CHD1L, FOXJ2,
SLC16A3, SH3D19, CHAF1B, MAMLD1, LIN54, RAP1GDS1, ZNF711, NPLOC4, HDX, MICU3, TAF7, TAF3, CCAR2, DNM1L, SEMA7A, ODF2, MARS1, THSD7B, MACROH2A2, SPAG1, NDUFA9, SH3BGRL3, PHAX, MTX1, PHLDA1,
LTBR, PLOD3, PGK1, STARD8, PLAGL1, C1orf52, TWIST2, DRC2, VDAC1, BUB3, RECQL, GAS6, RUNDC3B, TMPRSS4, SENP1, PPP2CA, AP1S2, SQSTM1, PLCB4, VLDLR, BRCC3, ADGRL4, XIRP2, SLC19A1, SETBP1,
AKAP12, CYP4V2, DR1, B4GALT6, BTG3, RTKN, MOGAT1, FBXO42, PXK, VAT1L, ZMAT1, PRCC, TIPRL, CCDC25, RHOBTB2, CCDC91, ARPC2, TEX15, ZDHHC9, USP1, PFKP, EIF4G2, EMD

Set: GSE239844 4 V 10 CRIZOTINIB HUMAN
Study: GSE239844
